Organism: Homo sapiens
Source: BioGRID ORCS
Library: Human CRISPR Library v.1.1 (CRISPRn, knockout, Cas9)
Format: Pool, negative selection
Genes scored: 17995
Analysis: BAGEL
Hit criterion: Score.1 (Bayes Factor) > 0.0
Study: Behan FM (2019), PMID 30971826

Hits (1671):
DAD1, CSE1L, CRNKL1, CPSF3, COPB2, CLP1, CKAP5, CHMP4B, CHMP2A, CENPA, CDK4, CDC27, CCT8, CCT6A, CCT4, CCNK, ZNG1C, BCL2L2-PABPN1, BANF1, AURKB, ATP6V1A, ATP6V0D1, ATP6V0C, ATP2A2, ARL2,
ANAPC10, ANAPC1, ALG2, ABCE1, TSLIG1, YRDC, YARS1, XRCC6, WEE1, WDR77, WDR75, WDR33, WDR18, WDHD1, VPS25, UXT, UTP6, USP39, USP17L5, UBTF, UBL5, UBE2I, UBA52, POLR1F, TUBGCP4,
TUBG1, TUBB, TUBA1B, TRNT1, TRAPPC1, TOP3A, TOP2A, TIMM9, SSU72, SS18L2, SRSF3, SRP54, SRP19, SPC25, SPC24, SOD1, SNRPG, SNRPF, SNRPE, SNRPD3, SNRPA1, SMU1, SF3B5, SF3B4, SF3B3,
SF3B6, SF3A3, SF1, SBDS, SARS1, SACM1L, RUVBL2, RSL24D1, RRN3, RRM1, RPSA, RPS8, RPS7, RPS4X, RPS3, RPS29, RPS28, RPS21, RPS20, RPS19, RPS16, RPS15A, RPS15, RPS14, RPS12,
RPS11, RPP38, RPP21, RPL8, RPL7, RPL6, RPL5, RPL38, RPL37A, RPL36A, RPL34, RPL32, RPL31, RPL30, RPL3, RPL27A, RPL27, RPL23A, RPL23, RPL21, RPL19, RPL18A, RPL15, RPL13A, RPL13,
RPL11, RPL10A, RPF2, RPA3, RPA1, RINT1, RGPD6, RCC1, RBMX, RANGAP1, RAN, RAD51, QARS1, PUF60, PSMC3, PSMB3, PSMA6, PSMA3, PSMA2, PRPF38A, PRPF31, PRPF19, PRMT1, PPWD1, POLR3B,
POLR3A, POLR2B, POLR2A, POLD1, PMPCB, PLK4, PHB2, PGAM1, PAFAH1B1, ORC4, OGT, NUTF2, NUBP1, NSF, NPIPA5, NOP58, NOP16, SNU13, NEDD8, NDUFC2-KCTD14, NCBP1, NARS1, CIAO3, NAA50, NAA38,
MYC, MED31, MED20, MED14, MED11, MAD2L1, LSM5, LSM3, LSM2, LRR1, LONP1, KIF23, KIF18A, KIF11, ISCU, IMP3, HSPE1, HSPD1, HSPA9, H2BC15, H2BC7, H2BC3, GUK1, GTPBP4, GPX4,
GPN2, GMPPB, GGPS1, FEN1, FARSB, FAM86B1, ESPL1, ERH, ELAC2, EIF5A, EIF4E, EIF4A3, EIF4A1, EIF3F, EIF3A, EIF2S3, EFTUD2, DTYMK, DTL, DHDDS, DDX56, DDX54, DDX52, DDX18, DBR1,
DARS1, RPS23, RBBP5, GNB1L, EIF3B, SKIC8, EIF3D, KAT8, ABT1, DYNLRB1, PKMYT1, BIRC5, RTCB, FAU, PSMB6, RACGAP1, SMC6, PPP4C, DHFR, RPL4, DHPS, PPP1R7, PCNA, BCAS2, ACTR10,
LSM7, SRSF2, HAUS5, TP53RK, LAS1L, SUPT6H, PHB1, EIF1AX, SUPT5H, EIF3I, PRPF8, EEF2, TOMM22, PSMC6, CENPM, RPAP1, PSMG4, HSPA8, BUB3, ALDOA, DKC1, ATP5F1D, XPO1, NIFK, GINS2,
CDC5L, HNRNPL, BMS1, NCBP2, PRPF4, CENPK, HMGCS1, DDX21, HAUS3, TONSL, CDK9, TSR2, THOC2, TRMT112, VPS28, PPIA, CCT3, RRP12, PSMA5, IGBP1, EIF1, POLR2G, TTC27, CDC7, U2AF1,
PHF5A, PAK1IP1, GTF2A2, PNPT1, RPL36, LTO1, MARS1, ERCC2, AQR, POP5, SDAD1, MCM2, ADSL, VARS1, ARIH1, CDC16, RPLP0, RHEB, WDR43, GNL3, UPF2, SNUPN, TRMT5, GTF2B, EIF2B2,
CIAO2B, XAB2, HSCB, ALYREF, RBBP4, PSMD11, PSMA7, COPB1, RPL14, OSGEP, CWC22, METTL16, PPIL2, NUF2, CDK1, PSMA1, ATP5PB, ERCC3, RFC5, SMC5, SRSF11, COPS5, RRP9, ELL, RAE1,
PPAN, SNRPD1, PCBP1, EXOSC2, RPP14, CINP, GTF2E1, NELFCD, CTDP1, COPS2, TINF2, RPS5, DHX37, CCND1, SNRNP200, COPS8, PDPK1, FLI1, RPLP1, MED4, TBC1D3F, SEPSECS, ECD, POP4, HNRNPH1,
TRIAP1, PRC1, PCID2, TIMM10, LUC7L3, ACTR2, POLR2C, CDIPT, CARS1, TIMM13, GMPS, SNRNP25, SF3B2, NHP2, KANSL2, NAT10, COPA, UFD1, TPT1, ORC6, PSMB5, RNF20, XRCC2, MZT1, H2AC14,
EWSR1, LSM4, VCP, PRELID3B, NOL10, IGF1R, ABCB7, MPHOSPH10, DHX15, SIN3A, PKM, EEF1A1, CENPW, PLRG1, RPLP2, SSRP1, RIOK1, SUPV3L1, WARS2, MFN2, MAK16, IMP4, METAP1, MFAP1, DDB1,
POLR2H, TBCD, TRAPPC3, POLR2F, UTP4, TTI1, PPP1R8, RRS1, DDX49, BUD23, NIP7, MED6, PMF1-BGLAP, RACK1, PSMD6, ARCN1, WDR3, INTS9, VRK1, EFL1, CDC23, PES1, SNW1, UBE2N, LIG1,
DAP3, MAD2L2, TUBGCP2, INTS4, LYRM4, CTCF, KARS1, HNRNPK, DNM2, DHX8, RPL24, NUDT21, SRSF7, CDK7, PGD, NOC2L, AARS1, SNRPD2, RBX1, HJURP, GRPEL1, INTS11, COPE, MCM6, PSMD12,
RPS13, MRPL55, ATP5F1A, NRF1, SEC13, NSL1, DDX39B, POLR3H, CHEK1, NOM1, RPL7L1, MRPL45, PWP2, ZNHIT2, RPL26, RPL12, EIF2B3, GINS1, CNOT3, UTP15, RPA2, GOLGA6A, TAF1B, HEATR1, FURIN,
DDX47, FIP1L1, MCM7, HAUS1, PFDN1, MMS19, SRBD1, MAT2A, EIF6, THG1L, EIF2B4, CENPC, CMPK1, CFAP20, DUT, SPDL1, LARS1, VMA22, SLC35B1, CIAO1, HAUS4, USP5, CHAF1B, GSPT1, NOL12,
UTP25, RBM17, H2BC9, DYNC1I2, TUBGCP6, EIF2B5, TBCB, TUBGCP3, TELO2, PPP1R11, NAPA, NOP56, RRM2, ACTR6, IARS1, NGDN, PRIM1, XRN2, TARDBP, CDC73, CPSF2, SAP30BP, TXNL4B, DHX9, U2AF2,
MDN1, RBM14, HAUS7, GTF3C5, SMC4, RPS19BP1, KRTAP5-10, EPRS1, RAD17, ATP6V1E1, CSTF3, PMF1, LCE1E, AFG2B, GTF3C2, RMP64, CENPN, PRPF38B, TEX10, MED22, GEMIN6, AAMP, FNTB, PSMD3, ZBTB35,
TPX2, SNRNP35, DPH3, GTF3C1, PFDN2, POLR2D, CTNNBL1, TPI1, NKAP, TTC4, TARS1, PPA1, TWNK, GEMIN5, RSL1D1, PREB, ISY1, HYPK, PSMB7, GNL3L, SUPT16H, PSMB1, WDR82, SART3, MCM5,
PDCD11, LSM11, SKP1, MRPL49, GAPDH, VBP1, SRSF1, MTREX, DNAJA3, XRCC5, CDC123, CNPY2, OPA1, AIRIM, HINFP, SEC61G, POLR2L, PRELID1, PARS2, NAA15, UROD, NDOR1, DNAAF10, EIF3CL, NOL9,
POLR2I, ALG11, FARS2, THOC5, URI1, FECH, PSMA4, VMP1, YBX1, H3C13, MRPL17, PRMT5, ATR, TUT1, DDX20, RBBP6, WARS1, DNAJC9, DDX10, RFC4, PSMD14, CDC42, MRPS14, ARPC2, BCCIP,
SDE2, TXNL4A, TIMELESS, SPCS3, SNRNP40, RPS9, RBM22, RABGGTB, EIF2S1, DDX59, CCT2, SPOUT1, RPS24, NOL6, AFG3L2, ETF1, POLE2, NVL, NUP85, NUP155, H2AC16, NSA2, ALG1, GARS1, MED30,
CPSF6, MED7, ANAPC4, UBA1, DPY30, NUP160, POP1, SLU7, DDX27, PPIL1, DDOST, SEM1, PSMC1, UTP11, SCFD1, RTRAF, NUDC, NRDE2, SF3B1, TANGO6, POLR1C, TFAM, CDT1, NEDD1, DMAP1,
TAF6, CCT7, ELP5, EXOSC9, PDRG1, PSMB4, SNAPC3, INCENP, COPS4, RCL1, PNN, FPGS, SNRNP70, PMPCA, STX18, SNF8, RPP30, NPM1, CLTC, HARS1, ATP6V1B2, UTP23, THOC7, STT3A, NUP98,
SF3A2, RPL17, GTF3C4, MVD, LARS2, DYNC1H1, RBM25, CHMP6, NUCLEOLIN, ZNF705D, BCLAF1, SYMPK, GNL2, RRP1, RPL35, CPSF1, H2AC17, RPL7A, NOB1, YJU2, GPS1, SNAPC2, FCF1, RFC2, PGGT1B,
RPL28, RIOK2, TRAPPC8, SARS2, BAP1, KRTAP4-12, MAX, TEFM, ATP5F1C, NUP133, U2SURP, BUD31, PRPF40A, STN1, NPLOC4, RPL22, INTS2, POLR2K, PYROXD1, NMD3, CDC20, MED17, UBA2, PAM16, ATP6V1C1,
RFC3, ORC1, UBE2M, LETM1, PSMB2, ZPR1, MTG2, CRCP, CCNH, GABPA, BRF2, SSB, SNAPC5, RAC1, RMI1, PDCD7, KIN, NUBP2, COPZ1, AIFM1, MTOR, PNO1, TUBE1, PPP1CB, QRSL1,
BET1, MRPS12, CDC45, PSMC2, CHCHD4, POLR3F, SF3A1, BUB1, PPP2R1A, H2BC4, FARSA, ALG1L1P, DGCR8, NOP10, YARS2, EXOSC7, DCTN2, NUP54, BYSL, SNRNP27, MRPL43, C19orf53, MCM3AP, TOPBP1, COPS6,
GFM1, SAMM50, CHAF1A, POLE, GGTLC2, CDK11A, SMC3, TXN, DNLZ, CLASRP, EXOSC6, RBMXL1, NELFB, MRPS11, FDPS, HCFC1, ERVW-1, MED28, TICRR, BOP1, TYMS, MED27, MED18, CTR9, ATP5PD,
PHAX, KNL1, H2AZ1, WDR12, GEMIN4, TTK, MRPL34, MRPS25, THOC1, UTP20, YAE1, WDR7, POLD2, ELP3, BCL2L1, PA2G4, ILF3, MASTL, RBMX2, THOC3, CENPE, SNAPC4, TUFM, SETD1A, TRAPPC11,
GPKOW, BRD4, NLE1, INO80, SHQ1, RNF113A, RPS27A, TFRC, RAD51C, ELP1, USPL1, ADSS2, WDR36, ATP5MG, COX7C, SPRTN, RPS18, TRRAP, VMA12, SRRT, DSN1, ARMC7, DNAJC8, NCAPG, EXOC5,
CDC26, UBA3, SDHC, GRWD1, VIRMA, HNRNPU, CHERP, ATP6V1D, SNAPC1, BRIX1, CFAP298, GINS4, SRP9, RNMT, RRP15, ANAPC2, DOHH, AP2M1, TFIP11, IARS2, IRS2, MRPL11, RAD1, EIF1AD, HNRNPC,
SKA1, LSM6, ATP5PO, EIF5, CCNA2, POLR2E, ELP2, RRP7A, TBCA, ZNF207, RNGTT, GABPB1, KPNB1, SUGP1, CACTIN, RPRD1B, SRPRB, SPCS2, RNF168, GET3, POLA2, NDC80, NSMCE2, AP2S1, GPN1,
OIP5, MRPS18C, LSG1, TMEM258, NOLC1, IPO13, HAUS2, TPR, URB2, ZCCHC9, RHOQ, POLR1B, PPA2, BRF1, MRPL41, NOL7, FSAF1, RPS6, ACTR1A, MEPCE, RPL18, MRPL46, CDC6, TRAIP, MMS22L,
EXOSC3, MRPS35, GTF2A1, TNPO3, TIMM29, ISG20L2, CAPZB, THAP1, ELOB, SRPRA, INTS7, RARS2, TAF1C, HAUS6, DNAJC11, PSMG3, NOP9, DCTN4, TOMM40, EIF3G, XRCC3, RPL37, SMC2, PSMD13, METTL14,
MRPS16, OGDH, MLST8, PSTK, TRMT10C, HUS1, ATRIP, UPF1, ALG14, CCDC12, ESS2, DHFR2, TUBA1C, MIS12, INTS8, TRA2B, DHX16, CDC37, POLA1, TOP1, RMP24, TRAPPC5, TSG101, PIK3CA, ANKLE2,
TIMM44, LIN52, TFB2M, FDX2, SRFBP1, POP7, PSMD1, PWP1, LAGE3, MT1E, YJU2B, AARS2, UTP18, ZC3H8, LTV1, LCE2A, CLNS1A, ARPC4, ISY1-RAB43, CEBPZ, ATXN10, EIF3J, TAF1A, ARF1, EXOSC4,
MNAT1, ECT2, NOP14, ZNHIT3, SEH1L, H3C14, DENR, LSM10, NARS2, GTF2F2, EIF3M, OSTC, GEMIN8, RFT1, ABCF1, SNRPB, NAA20, METTL3, TAF12, TUBGCP5, SGO1, MRPL23, CMC1, MRPL20, MED21,
MRPS10, NSMCE3, CDIN1, SBNO1, NUP93, TRMT6, WDR1, METAP2, MCM3, GEMIN7, TTC1, AHCTF1, NAE1, MAP1LC3B, URB1, UTP14A, TCP1, NMT1, UBE2C, GTF2F1, RAD21, PGK1, MRPS33, POT1, PSMD2,
IFITM3, WDR83, CHORDC1, DHX33, TSEN34, DDX41, NAA10, SASS6, PISD, TTC19, MRPS18A, EIF4G1, WDR70, KRR1, RARS1, SRCAP, SENP6, SSX4, MTHFD1, YKT6, MCM4, NR2C2AP, WDR25, CCT5, SFPQ,
ATP6AP2, PELP1, PFDN5, WDR55, KRTAP9-4, GTF3A, MRPL36, IQCB1, SLC25A3, HSP90B1, EXOC3, ANLN, ALG13, ASH2L, TPRKB, PLGLB2, ELP4, MRPS34, MRPL44, CTU1, DHX36, CCDC59, ASCC3, VEZT, AP1S2,
POLG, DDX6, AATF, HAUS8, MYBBP1A, CCNC, ZBTB11, TMA16, ZNF335, ELOC, HDAC3, MRPL48, PTPA, UBE2V1, RPAP3, SEC61A1, WDR5, PABPN1, SCGB1C1, PCBP2, DCTN6, RPP40, TAF1, EXOSC5, XPO5,
LCE1F, PABPC1, TXNRD1, PRDM10, SRSF6, MAU2, CIAPIN1, MTPAP, EXOSC8, MIS18BP1, KRTAP5-6, RPL35A, NRBP1, PIK3C3, TAF13, NDUFB7, TARS2, SLBP, RPF1, MICOS10, 729574, DROSHA, MRPL21, PPIAL4G, ANAPC11,
USP10, WAC, CENPO, MRPL22, TOMM20, RPS2, NCAPH, ATP6V1F, CLSPN, ARPC3, RABGGTA, NDUFS2, ATP5F1B, XRN1, TAF10, PFDN6, ATP6V1G1, KANSL1, DIS3, LCE1A, ARFRP1, RTEL1, EIF5AL1, YEATS4, GATB,
RBM19, PCF11, NUS1, NPAT, UBE2NL, TRPM7, UROS, AK6, RTTN, RTF2, CDK12, PPP1R12A, SUMO2, WDR24, TRAPPC2, DHX30, VMA21, BCS1L, TAMM41, DPP4, USP1, PALS2, STYX, ZNF574, SEPHS2,
ORC3, MTBP, NSMCE4A, MVK, GPN3, FXN, MCMBP, DR1, GPHRA, EIF5B, MRPS5, PELO, ZNF407, H2BC13, POLD3, ORC5, HNRNPM, ATP6V1H, NOPCHAP1, DDX1, KIF4A, CENPI, SURF6, NDUFS5, NUP62,
PRAMEF6, PRAMEF5, AHCY, DNAJC17, DUXA, POMP, MTFMT, ATP5PF, RPS10, H2AC15, ING3, PRPF6, DNMT1, UQCRQ, CDAN1, ACIN1, HYOU1, DEFB103A, NUDCD3, CWC25, CNOT9, STIL, H2BC11, RBM42, MBTPS2,
FBXO5, COPG1, EAPP, RAB28, SLC25A26, POU5F1, UBB, NDUFB6, KCMF1, TAF7, PRPF18, CSNK1A1, UBE2L3, MRPL28, POLR3C, H3-4, USP37, GBF1, RNPS1, EEF1B2, GTF2H2C, RBM39, SUGT1, CRCT1, SLC7A6OS,
SYF2, FCER1A, WBP11, RNASEK, RPTOR, WFDC9, NFYB, SMC1A, RPAP2, FNTA, DEFB128, RAD51D, CUL3, MARS2, ZBTB17, RAD9A, NFS1, SUB1, PRKRIP1, AKIRIN2, NUP43, ERCC6-PGBD3, IDI1, KRTAP5-11, MRPS26,
RPUSD4, PTMA, SMG1, PPIE, DONSON, TRMT61A, EIF2S2, MRPL24, IDH3A, ACTL6A, PTDSS1, NUP214, MRPS22, YTHDC1, ARPP19, LCE2B, NCAPG2, MRPL27, IPO9, EBNA1BP2, CDCA8, SUCLA2, LCE3D, ACTR8, MRPL40,
RICTOR, ESF1, LIN9, DYNLL1, PPP3CB, GUCA1C, USE1, VDAC1, ACLY, MRPL38, COXFA4, ILF2, RPE, COX20, DDX23, RBSN, BORA, KIF14, MRPS27, MRPS24, TBL3, MRPL37, GPHRB, EIF3E, PLK1,
MS4A7, ATIC, WDR74, GGTLC1, HTATSF1, GAK, VCX2, USP14, PAPOLA, CCNYL1, KTI12, ARF4, NSMCE1, DSCR4, RNF8, MED9, MIS18A, AFG2A, COX6B1, RWDD4, GEMIN2, SRP14, NAPG, RRP36, CAB39,
COA5, HEPN1, POTEM, LCE2D, SNAP23, EXOC2, SLC9B1, UQCRFS1, CRLS1, ISCA2, UFC1, MT2A, PPP1R2, LCE2C, TAF8, PGAM4, ZNG1A, POLR3K, TCOF1, NUP205, MRPL32, FDXR, SINHCAF, BANP, MRPS23,
EXOC1, TUBG2, PNISR, FAM32A, UFM1, ADAT3, KRTAP4-11, DPAGT1, KRTAP19-6, NRAS, GLRX3, DDX46, POLR1D, SREK1, RAMAC, MRPL58, OCIAD1, UBAP1, SNRPB2, ZWINT, MRPS6, ARGLU1, GTF2H1, GYPB, RBBP8,
COX17, ANAPC5, SUPT4H1, MRPL4, SFSWAP, DCTN3, SMNDC1, TMEM41B, COX10, FUBP1, BPTF, BNIP1, RNF40, BACC1, MRPL10, ANGPTL5, WASL, FTSJ3, MRPS2, MRPL52, PCMTD1, TRIM49D1, TSR1, ATP6V0B, FAM86C1P,
HSF2, DICER1, NELFE, GLMN, C4orf51, RAD51B, H2BC8, DAZL, ATP2C1, STRAP, MRPL42, CMTR1, DDX11, ISCA1, FBXW11, GINS3, ERGIC2, FAM133A, TOMM70, CDH11, CSNK2B, KANSL3, MYRF, MCM10, RPN1,
PDSS1, TIPARP, SART1, GFM2, COG3, DCTN5, GPI, NDUFB8, PDCD5, AKTIP, INHBE, H2AC12, RNPC3, BRD7, POM121C, NDUFA3, PAF1, TIPIN, SMS, SMG5, SKA2, SLC39A7, NDUFV1, HNRNPA2B1, MKLN1,
PCYOX1L, TERF1, DNAJC19, HMGN4, VDAC2, SHLD2, HSP90AA1, ZCRB1, LILRA6, MRPS17, H2AC25, MRPL54, CEP55, PHGR1, GEN1, NDUFA10, PRADC1, MRPL53, CDCA5, ZNHIT6, HAPSTR1, NAA25, RBM8A, PINX1, CCDC144NL,
UBC, PPP1CA, UQCRH, VPS18, MTRF1, USP8, VPS45, CWF19L2, BRD2, MIX23, AFDN, ACTR3, GTF2E2, GTF2H3, LARP4, NDUFA11, MRPL13, CELSR2, NIPBL, AASDHPPT, PSMC4, EGR2, MRPL3, SUDS3, SYS1,
TADA2A, COX4I1, PQBP1, NDUFB9, H2AC18, AK2, OTOP1, NELFA, BTF3, SSBP1, CPD, MOCS3, GTF3C3, ICE1, KRTAP12-4, MCPH1, KRTAP4-2, CCDC102B, SLC7A1, MBTPS1, POTEG, PNKP, PCDHA2, FAR2, TTF1,
RANBP2, BLTP2, THAP11, BARD1, RPL36AL, YY1, SRF, INTS5, UBR4, VPS50, MRPS15, CEP295, COPS3, NDUFA13, MRE11, SMARCE1, ZRANB2, TIMMDC1, MED10, TMEM183A, NDUFB3, ATP5MJ, DLST, DEXI, H3C8,
BPGM, MBOAT1, TSEN54, CTC1, ARMC10, EIF3C, LARP1B, RFPL2, COX15, TAS2R46, NHLRC2, METTL15, CD3D, HEATR6, TAF2, MCRS1, STAMBP, MRPL39, NUMA1, CDK2, MED19

Screen: Cell-essential genes in EW-1
Genes with a Scaled Bayesian Factor (BF) greater than 0 were identified as fitness genes (hits) for this cell line in this CRISPR screen. The modified BAGEL analysis computed gene-level BFs by the sgRNAs by averaging them instead of summing them. A 5% FDR threshold was used.
Cells: EW-1 (Ewing's Sarcoma Cell Line)
Setup: Timecourse, 14 Days
Phenotype: cell proliferation
